Organism: Homo sapiens
Source: Harmonizome dataset Tahoe Therapeutics Tahoe 100M Perturbation Atlas
Set type: drug perturbation
Association: gene-drug perturbation associations by differential expression of gene following drug perturbation
Measurement: gene expression by RNA-seq

Increased expression (100):
RPL23, FTH1, PTMA, MT2A, HSP90AA1, RPS3, HSP90AB1, TMSB10, MUC6, RPL12, CALM1, RPS12, SERPINA3, RPL35A, HSP90B1, RPS19, RPS6, FTL, SET, RPL17-C18orf32, SLC38A1, S100A8, RPL9, ZFP36L1, CEMIP,
RPS27, PABPC1, RPS8, GBE1, RPS2, EIF1, RPS17, RBM25, B2M, EGR1, CBX3, RPL19, RPLP1, AREG, S100A14, RPL26, UQCRB, RPL36, RPL18, RPL31, PRRC2C, RACK1, S100A6, CALM2, VIM,
RPL37A, COXFA4, NDRG1, PNRC1, RPL5, PABPN1, COX6C, RPS14, RPL35, TOP2A, TMEM165, ATF4, ENO2, VEGFA, SLC25A5, S100A11, TOMM20, MIEN1, ID1, RPL30, RPLP2, PFN1, GRB7, BIRC3, MYL12B,
CENPF, TPT1, RPL37, RPL4, SPTSSA, RPL27, SRSF11, BRD2, RPS13, MARCKS, RPS27A, FBXO32, EIF5B, RPL7, PSME2, RPL32, HILPDA, PNISR, LMNA, RPL11, DDIT4, RPLP0, RPL34, RPS20, SERF2

Decreased expression (100):
ACACA, CDK12, ZMYND8, CLTC, TRPS1, VMP1, THSD4, CATSPERB, NCOA3, PTPRK, LPP, ITCH, NEDD4L, AGAP1, TRIO, PTK2, FBXL20, TBL1XR1, AHNAK, CEP250, PPP6R3, SMYD3, RIMS2, DNAH14, RAB22A,
SHANK2, PARP14, APP, VCP, PATJ, TMEM123, STAT1, SAMD12, DENND1A, NCOA6, EHMT1, YWHAZ, STAU1, ZNF217, ENAH, UBE2H, ASCC3, GMDS, ZFAND3, PBX1, LIMCH1, NF1, RARRES1, ASPH, TRPC4AP,
PARD3, JMJD1C, MSI2, EFNA5, HNRNPA2B1, PRRC2B, INPP4B, SCD, CCND1, LARP4B, KRT8, EXOC4, GAPDH, PRKCA, ARFGEF2, MIPOL1, MYH9, FNDC3A, TBC1D8, SHROOM3, FARP1, TANC1, DUSP16, HNRNPU, GNB1,
GSK3B, CD164, KIAA1217, CLIP1, ST3GAL1, TAOK1, STRN3, ANKRD36C, RPS6KB1, FNDC3B, SP100, ARHGAP32, SLC12A2, MYOF, SEPTIN11, RBM47, BZW1, LARGE1, AHCTF1, RABGAP1, DTNA, SBF2, KRT18, PLSCR1, MLLT6

Gene list: Dorzolamide (hydrochloride)_BT-474
Dorzolamide (hydrochloride) perturbation in BT-474 cell line (Tahoe Therapeutics)
